Gene list: BRD-K72636697_QL-X-138_LNCAP_24_h_3.33_um
Species: Homo sapiens
Database: Harmonizome dataset LINCS L1000 CMAP Signatures of Differentially Expressed Genes for Small Molecules
Set type: small molecule perturbation
Association: gene-small molecule associations by differential expression of gene following small molecule perturbation
Measurement: gene expression by L1000 assay

Increased expression (66):
TM4SF1, DUSP4, TUSC3, 1060P11.3, EGFL6, H2AC25, ABCC5, KAT6B, CLU, FNDC3B, NOTCH2NLA, SFTPA2, SPINT2, ARID5B, MTSS1, CDK5RAP3, BCAM, EFNA1, LGR4, ESR1, RPS11, SFN, BPTF, MARCKS, MT1F,
ICAM1, COL4A5, ZNF91, SELENOP, KDM3A, CCNG2, CST3, P4HTM, FXR1, TENT5A, LAMC2, ASAH1, WSB1, GOLGB1, TLE1, GPX3, JUP, SIDT2, GOLGA8B, CACNA1D, TXNIP, HMBOX1, SNX11, GOLGA8H, SMYD2,
ERBB2, GOLGA8A, ASCL1, CSGALNACT1, TGFBR3, SLC15A2, LUC7L3, CDKN1B, KRT19, LXN, SMAD3, ZMIZ1, PDGFD, SPATA20, OFD1, TFPI2

Decreased expression (121):
ACOT7, AKR1B10, ASF1B, ASNS, ASS1, ATAD2, AURKB, AZGP1, BIRC5, BRCA1, CA2, CAV1, CAV2, CCNA2, CCNE2, CDC25A, CDC45, CDC6, CDCA4, CDK2, CENPU, CEP55, CHEK1, CLIC4, CXCL10,
DCK, DDIT4, DEFB1, DGKZ, DSCC1, DTL, EBP, EIF4EBP1, EXO1, EZH2, FABP5, FANCI, FCGBP, FEN1, FOXM1, FXYD5, GARS1, GATM, GINS1, GINS2, GINS4, GMNN, GTSE1, HMGB1, HOXC10,
HSPA2, IARS1, ID1, ID3, IGHM, INSIG1, KIF14, LAPTM4B, LMNB2, LSM4, MAD2L1, MCM10, MCM2, MCM3, MCM4, MCM5, MCM6, MCM7, MELK, MMP9, MTHFD2, MUC5B, MYBL2, NCAPG, NCAPG2,
NEMP1, NFE2L3, NQO1, ORC6, PARP2, PBK, PCK2, PCLAF, PCNA, PDP1, PHGDH, PLK4, PMAIP1, PNP, POLE2, PRIM1, PRKAR2B, PSAT1, PSPH, RAD51AP1, RANBP1, RFC3, RFC5, RGS1, RRM1,
RRM2, RXYLT1, S100P, SHCBP1, SKP2, SLC7A11, SLC7A5, SPC25, STMN1, TIMELESS, TK1, TMEM97, TRIB3, TRIP13, TSPAN8, TUBG1, TYMS, UBR7, VRK1, ZWILCH, ZWINT
